# NDUFAF5

Organism: Homo sapiens
Source: CM4AI KOLF21J CRISPRi Gene Perturbation Atlas, Harmonizome

Up-regulated genes (281):
AAK1, ACCS, ACOT2, ACTR8, ADCY10, ADGRB1, ADORA2B, ADRA2B, ADTRP, ALK, AMPD3, AMTN, ANO7, AOAH, APOBEC3C, APOBEC3D, ARHGAP27, ARHGAP9, ARHGDIB, ARHGEF37, ASNS, ASPA, ASPM, ATP5MC2, ATP7B,
BAIAP3, BRME1, C1QTNF12, C3, CACNG2, CALB2, CALCA, CCDC163, CCDC62, CCDC83, CCND2, CD48, CD7, CD70, CDK4, CER1, CHD5, CHGB, CHRND, CIDEB, CISD1, CLIC2, CNGA4, CNRIP1, COA1,
COL20A1, COL7A1, COL8A1, COX6C, CRB1, CRIP1, CRX, CSDC2, CXCL17, CYP1A2, DACT3, DCDC1, DCLRE1C, DDX10, DDX60L, DEF6, DHRSX, DKK2, DMGDH, DNAAF19, DNAJC11, DNALI1, DORIP1, DPP10, DPP7,
DRICH1, DYNLT1, DYNLT3, E2F6, EBF1, EIF2S2, ELFN2, EME2, EMP1, ENPP4, ENPP6, EPHB6, ERMAP, ESS2, EVI2A, FAAP24, FAM156A, FAM161B, FAM43A, FAM89B, FAT2, FAU, FBXO24, FILIP1, FNDC5,
FOXE3, GABRR3, GARIN1B, GFI1, GHDC, GLB1L2, GLDN, GLG1, GOLT1A, GPR82, GREM2, GRHL3, GSTM4, H2AC21, H4C1, H4C3, HCRTR1, HIP1R, HMGN5, HROB, HSD17B14, HSD17B2, HSP90B1, HSPE1, HYPK,
IGFBP6, IL21R, IL2RA, IL4I1, ILDR2, INMT, IRF8, ISOC2, ITGB4, ITPRID1, JUND, KANK3, KLK15, KMO, LAPTM4A, LBP, LINGO3, LRATD1, LRP2BP, LRRC17, LRRC7, LUC7L3, LYG1, LYST, MAGED4,
MAN2A2, MAP3K10, MAP7D2, MARK4, MCHR1, MEI1, MESP2, MGST3, MINAR2, MINDY1, MMP10, MOK, MORN5, MROH7, MRPS7, MT1G, MT1H, MYH3, NACAD, NATD1, NDUFC1, NFKB2, NKAIN4, NME9, NPFFR1,
NPIPB12, NPR2, NT5E, NXNL2, NYAP1, OLFM3, OSCAR, OTOA, OTOF, PARVG, PAX5, PCDHGC4, PELO, PEX5, PITPNM1, PLCE1, PLEKHD1, PNMT, PPP2R2C, PREB, PRICKLE4, PRKAB1, PROK2, PROM2, PRR19,
PRTG, PTMA, QTRT1, RAPGEF3, RASSF9, RCAN1, RCE1, RDH13, REC8, REEP6, RERG, RGPD8, RGS20, RIN2, RNF128, RPL12, RPL14, RPL23, RPL35A, RRH, RSPH3, SAXO1, SCIMP, SELENBP1, SEMA4F,
SERF1B, SERPINE2, SH2D2A, SLC10A3, SLC12A5, SLC25A18, SLC26A3, SMN1, SNAP25, SNX22, SPDYA, SPESP1, SPOCD1, SPON1, SRSF11, SRSF2, ST6GALNAC1, STARD5, SYT10, TAC4, TACSTD2, TAS2R31, THAP3, TM6SF2, TMC1,
TMEM191B, TMEM225B, TMPRSS11E, TMPRSS7, TNFRSF25, TNFSF13B, TNFSF15, TNR, TPH2, TRAM1L1, TRIB3, TSG101, TSLIG3C, TSSK3, TULP3, UNC5CL, UQCRHL, USF1, VASN, VGF, VPS11, VSTM2B, WSCD2, ZAN, ZFP41,
ZNF184, ZNF221, ZNF583, ZNF584, ZNF763, ZSCAN22
